Organism: Homo sapiens
Source: Harmonizome dataset LINCS L1000 CMAP CRISPR Knockout Consensus Signatures
Set type: gene perturbation
Association: gene-gene associations by differential expression of gene A following perturbation of gene B
Measurement: gene expression by L1000 assay

Increased expression (250):
SIRT3, NVL, CCNB1, CXCL14, IGFBP2, FABP1, LAPTM4B, POLG2, DEGS1, GNAS, IFITM1, F2R, HOPX, ACAT2, PLS3, NELL2, GGH, CNIH4, ENPP1, CCNA2, LMO3, SELENOP, RPS5, SRP9, NFATC3,
COMMD8, RCN2, ADK, LSM5, GUSBP3, ANKS1B, CD99, A2M, RAPSN, COPS4, BARD1, SEC23A, GLO1, LMNB1, CHKB, UBE2E3, SPARC, SPTSSA, KRT1, RBM3, PCK2, ECI2, GAPDH, DHFR, NSL1,
CD200, KIF20A, ADGRF5, RNASE1, ARPC5, NRN1, CCND2, PSMD10, TMEM14B, HAL, ESD, SV2A, ENO1, ASF1A, CAMK2N1, DCK, DCUN1D4, CCNI, PSMA1, IARS2, NDUFB6, CLCA1, SLC2A4RG, CAPRIN1, FBXO28,
FAM3C, GINS1, BCHE, PPP3CB, CYP2B6, HOXB6, CDC42, TRMT5, RAD23B, FRZB, PEG3, DEK, POLE2, UGT2B17, RPA3, TSPAN7, ISG15, PSRC1, SDHAF3, RNASE6, SELL, MAP2K6, PDIA3, BIRC5, LSM2,
RDX, PRDX2, IFI6, HINT1, DFFA, HPF1, MXRA8, SSR1, LGALS1, THBS1, LGALS13, UCHL1, HOXB5, RBX1, MCM6, IL2RB, ADAT1, SRP72, CD9, PRIM1, DEAF1, BPHL, MRPS18B, NELFCD, GPM6A,
TUBA1A, PLGRKT, MAD2L1, PCP4, HMGN2, CENPF, TAF9B, METTL8, GTPBP8, PPP1CB, H2AZ1, CDCA4, GSTA4, IKBKE, CASP2, FST, ASGR2, CLEC2B, GIMAP4, GEMIN2, PRDX4, CXCL10, RAD21, HMGB2, MSMO1,
ASPM, RMI1, GIMAP6, ZNF652, ADRA2A, NUDT21, RPN2, ADORA2B, MAT2B, CBX3, OIP5, CKAP2, SNRPG, KRT2, PPA2, HAMP, MICAL2, MAGT1, PEX2, MTARC1, LDHA, ANXA6, TMEM204, IGFBP1, METTL5,
CD93, PECR, CCR5, PIMREG, CSE1L, INSIG1, SFTPC, CDCA3, ATAD2, NEK7, ACTL6A, IFI44L, SPINK2, GVINP1, DLGAP5, NQO2, CXADR, HMGB1, TIPRL, DSTN, MRPL42, MEX3D, MANEA, TXNDC9, TYRP1,
GART, ANGEL2, KIFC1, MAOA, CDK1, DNASE1L3, HAT1, SRSF1, MREG, RABIF, POLR2L, KCTD12, MGP, ITGAE, CREB1, NCAPD2, NELL1, PKIA, CD2, PON3, GTF2H5, LAMP3, CDC45, SMARCA1, MAB21L2,
IPO9, MRPL19, TPGS2, HP1BP3, ATXN1, MRPL13, MRPL23, GSTT1, SPINK5, AURKB, COMMD10, SLC35A5, NSG1, FAM216A, ZNF665, NREP, SYBU, NUSAP1, GPA33, GCFC2, PIP4K2B, SNX11, CBR4, DHCR7, CCR7

Decreased expression (249):
HSPA1A, LTF, TCN1, AZGP1, TFF1, ALDH1A1, CRYAB, JMJD6, KRT14, S100P, SFRP1, PFKFB3, CSRP2, MGLL, BASP1, PSCA, CDKN1A, MT1X, SIK1, MAGEA3, CRISP3, MSMB, CYP1B1, CYBA, HSPB8,
KRT7, ACSL1, DEPTOR, TPD52L1, SLPI, AKR1C3, CPM, SULT1C2, GPRC5B, MME, TRIM29, SGK1, G0S2, FOSL2, TNFAIP2, PLAAT3, TACSTD2, ADAMTS5, GPNMB, SLC38A1, FTH1, GSTP1, MICAL1, KANK1, DUSP5,
EGR1, KRT15, KLK11, AKAP12, DHRS2, OFD1, MUC5B, FADS3, PPP1R15A, STC1, SLC19A2, P3H2, BAG3, SLC39A14, USP7, CALB1, SLC4A4, HSPH1, TM9SF3, INSR, BICC1, KIAA0930, S100A12, IPO13, IRS2,
P4HA2, RABEP2, SOD2, PDZK1, ISG20, GABRP, MYBPC1, DZIP1, MVP, PSAP, IFRD1, MIR22HG, CHST15, ADIRF, HSPA2, RRAGD, PHLPP1, H2BC5, RND3, BTG2, NPAS2, ACADVL, NRCAM, PDZK1IP1, GOLGA8A,
HMGCS2, E2F2, CRISPLD2, KLK6, BIK, HMOX1, LCN2, JUNB, GATM, CHI3L1, SLC22A5, ABCC5, NEAT1, BHLHE41, GRAMD2B, COBL, AKR1B1, GAREM1, QPCT, OSR2, TUFT1, ATG101, ABLIM1, PDE4DIP, SYNM,
AKR1C2, DACT1, MITF, RUNX1T1, NEFH, KCNJ15, MYRF, FMO1, LIMK2, GRN, STC2, AHNAK2, RABAC1, APOD, ARHGEF7, PLBD1, GPR137B, FOSB, RELB, PPFIA1, RARRES1, CAPN3, HIP1R, SLC2A5, MCM2,
DPP4, CST1, NR4A1, PERP, IGFBP6, SLC1A3, IGF2R, HECA, DNAJC2, C1S, ABHD4, RRAD, ANPEP, MFAP5, CD40, DNAJB2, PLSCR1, SERPINE2, GMPR, TIPARP, CD37, SERPINA1, DCN, PDLIM4, AOC1,
SAFB2, SLC35D1, RBM34, CA12, UCP2, VGLL4, H2BC12, ZNF185, EIF2AK3, GADD45A, JAK1, TRAF3IP2, CLIP2, FHL2, KCNJ16, GDF15, PILRB, ADAM12, CRYBG1, TRIP6, PDZRN3, KLF5, EGR3, SECISBP2L, CLDN10,
PDXDC1, FYN, AKR1C1, PLXNB2, MKNK2, EIF6, TIMP4, KLF2, MTCL1, PAX5, SUSD6, PDK4, DOCK9, SERPINB5, STK38, PDZD8, DNAJB1, AKAP8L, ATG2A, TSPYL5, SAT1, PINK1, OXTR, LHFPL2, IRS1,
SCGB2A1, PCSK5, CXCL5, CXCL1, KRT17, MYOF, MPPED2, TNIP1, TUBA4A, LAMB1, DST, NEU1, EZR, ADM, ALDH8A1, TMPRSS2, BCL2A1, KLHL41, THSD7A, SRRT, HTATIP2, ALDH3A1, YPEL5, FXR1

Set: TNFSF14
tumor necrosis factor (ligand) superfamily, member 14. The protein encoded by this gene is a member of the tumor necrosis factor (TNF) ligand family. This protein is a ligand for TNFRSF14, which is a member of the tumor necrosis factor receptor superfamily, and which is also known as a herpesvirus entry mediator (HVEM). This protein may function as a costimulatory factor for the activation of lymphoid cells and as a deterrent to infection by herpesvirus. This protein has been shown to stimulate the proliferation of T cells, and trigger apoptosis of various tumor cells. This protein is also reported to prevent tumor necrosis factor alpha mediated apoptosis in primary hepatocyte. Two alternatively spliced transcript variant encoding distinct isoforms have been reported. [provided by RefSeq, Jul 2008] (NCBI Entrez Gene Database, 8740)
Link: https://ncbi.nlm.nih.gov/gene/8740
